Screen: Cell-essential genes in SW626
Species: Homo sapiens
Database: BioGRID ORCS
Description: Genes with a Scaled Bayesian Factor (BF) greater than 0 were identified as fitness genes (hits) for this cell line in this CRISPR screen. The modified BAGEL analysis computed gene-level BFs by the sgRNAs by averaging them instead of summing them. A 5% FDR threshold was used.
Cells: SW626 (Colonic Adenocarcinoma Cell Line)
Setup: Timecourse, 14 Days
Phenotype: cell proliferation
Library: Human CRISPR Library v.1.1 (CRISPRn, knockout, Cas9)
Format: Pool, negative selection
Genes scored: 17995
Analysis: BAGEL
Hit criterion: Score.1 (Bayes Factor) > 0.0
Study: Behan FM (2019), PMID 30971826

Hits (1677):
NPIPA5, RRS1, RPL23A, HNRNPL, TARDBP, TICRR, RPS7, PGD, MFN2, COPB2, CCT6A, ALG2, HAUS1, LSM2, PAFAH1B1, LYRM4, SOD2, TRAPPC1, SRP68, NUS1, TRAPPC8, SUPT6H, CDC5L, RPS3, ORC6,
MFAP1, RPS21, KIN, AURKB, TUBG1, SRSF1, SF3A3, YJU2, RSL24D1, IPO13, DNM2, SNW1, FERMT1, RPL3, NAA50, RANGAP1, RRN3, ACTR10, RPL5, SF3B2, GSPT1, GMPPB, YAP1, CDC37, NSF,
ATP6V1A, GTPBP4, TRAPPC3, RPS18, PUF60, PSMA2, ARL2, PMPCB, CDK4, RPL7, CTDP1, IARS1, PKMYT1, ESPL1, RPL11, NUTF2, ERCC3, CENPC, SF1, PLRG1, POLR1F, GINS2, VCP, RPL36A, PHB2,
EIF3A, IMP3, SRSF3, ACTL6A, NOP58, SRSF2, NARS1, TOP2A, EPRS1, H3C14, RPS16, XRCC6, CDC16, ANAPC10, TUBA1B, EIF2B2, COPB1, RPL19, ALDOA, PSMD11, BIRC5, RPL36, CKAP5, CDC7, CCT3,
CCNK, BCL2L2-PABPN1, BANF1, ATP6V0C, ABCE1, YRDC, UBL5, UBE2I, THOC2, TBC1D3F, SRP54, SNRPG, SNRPF, SNRPE, SNRPD3, SNRPD1, SNRPA1, SF3B5, SF3B6, SARS1, RRM1, RPS8, RPS4X, RPS29, RPS28,
RPS23, RPS19, RPS15A, RPS15, RPS12, RPL37A, RPL34, RPL32, RPL31, RPL26, RPL23, RPL18A, RPL17, RPL15, RGPD6, RAN, PSMD3, PSMC3, PSMC2, PSMB6, PSMB3, PSMB2, PSMB1, PSMA6, PSMA3,
PRPF38A, PRPF19, PRELID1, PPP2CA, POLR2K, POLR2C, POLR2B, POLR2A, PLK1, PHF5A, SNU13, MED6, MAK16, KRAS, KIF23, HSPA8, HMGCS1, H2BC15, H2BC7, ERH, EIF4A3, DHDDS, MAD2L1, SBDS, CDK1,
TUBGCP4, SF3B3, EIF1AX, RPSA, DMAP1, RPL27A, PRPF8, RPL13, PSMD12, RPL8, GTF2E2, DTYMK, ATP6V0D1, SEC13, GPN2, DAD1, MED11, ATP2A2, RPA3, POLD1, PSMD2, COPS5, YARS1, MIS12, RAC1,
SCD, CDT1, NEDD8, MDN1, EIF3F, RPL21, NUP88, MARS1, CPSF3, WDR33, RPS20, FAM86B1, XAB2, MED30, SPC24, RUVBL2, OSGEP, NSL1, LONP1, NEDD1, EIF2B5, COPS2, UBA52, SRSF7, LSM3,
KIF11, PRPF31, SMU1, AFG3L2, PPWD1, GINS1, PHB1, POLR3B, LSM5, SACM1L, SPC25, ACTR2, PRPF38B, CAPZB, DTL, RPL30, SS18L2, BUB3, HSP90B1, VPS25, KAT8, POLR2F, COPS6, INTS6, ENY2,
GPN1, CENPA, HAUS4, DHX15, SEC61A1, GTF2A2, INTS2, NCBP2, MTA2, EEF1A1, RPL7A, CCT8, SFPQ, PSMC1, H2BC3, RPS11, EXOC3, QARS1, PHAX, WDR77, RGPD2, RBMX, UBR4, AKIRIN2, AP2M1,
ALG1L1P, TOP3A, SOD1, INTS11, VPS28, PSMC4, EEF2, PSMD6, MYC, MAT2A, RACGAP1, TPR, LRR1, GTF2B, LSM7, NIP7, EIF1, ACIN1, CTCF, HEATR1, PNN, PLK4, NOP16, CHAF1A, EIF3B,
SUPT5H, KIF18A, NCAPG, NUF2, PSMG4, IRF2BP2, DDOST, ATP6V1B2, NUP85, TSLIG1, TANGO6, SNRNP200, ABCB7, WDR43, MCM7, PSMB5, CENPM, UBTF, PMF1, DARS1, ARIH1, PRPF4, GINS4, SRP19, ZNF207,
USP17L5, BRIX1, LARS1, IGBP1, SNAP23, PRPF40A, POLR2G, TBCD, CPSF2, CNOT3, ALG1, TTC27, CDK7, PRELID3B, MTBP, ECD, MED20, SF3B4, HNRNPU, RCC1, MED28, HINFP, BRF2, DDB1, CDC20,
NCBP1, CDK9, LAS1L, DBR1, DHX37, TSR2, ATP6V1E1, AARS1, SPDL1, SNRNP25, NAA38, CLP1, CHEK1, RFC5, RPAP1, DDX21, PNO1, CARS1, DYNC1I2, ITGB5, EFL1, VARS1, EIF3I, HDAC3, H3C13,
FAU, PCNA, RPL10A, NAT10, POLR3A, EXOSC4, RBBP4, POLR2H, TTC1, PSMA7, DDX54, PCID2, MYH9, EIF3E, CENPK, EIF3D, PSMA1, UPF2, HJURP, NRDE2, NUBP1, ILK, PRMT5, ANAPC1, RBX1,
INTS9, NUP133, GTF3C5, TCP1, CDC23, DNMT1, GNL3, CDC45, PPIL4, CIAO3, RAD51, ZNHIT2, EIF2B3, POP1, SMARCA5, RBM25, BOP1, POLR2E, CDK11A, EIF2B4, USP39, PPP4C, MAPK1, PPAN, NUP155,
PRIM1, ISCU, PPP1R10, RPS27A, WTAP, TONSL, U2AF1, RRP9, TRIAP1, PARD3, MCM3AP, COPZ1, RBM14, RPL7L1, DONSON, THOC5, UTP6, LUC7L3, SART3, TFIP11, EFTUD2, HNRNPK, RPL28, DDX10, HMGCR,
NPAT, DOCK5, PSMD4, KARS1, SEC61G, EIF3G, NAPA, SDE2, RIOK2, DHX16, INTS4, GOLGA6A, RBBP5, NPLOC4, BYSL, PSMB4, PRC1, CSE1L, RPS6, NRF1, RTF2, LCE1E, DUT, GEMIN4, SDHC,
LCE2A, ZPR1, U2AF2, TUBGCP5, GPKOW, UTP18, MCM6, NIFK, CMPK1, ISG20L2, ARPC4, PMF1-BGLAP, PRMT1, ATP6V1G1, LSM4, EXOSC9, SRBD1, PPIAL4G, UXT, POLR3H, WDR82, DYNC1H1, RPF2, FARSB, FARSA,
H2AC14, PAM16, TBP, TRMT112, GGPS1, CENPW, DKC1, ACLY, TRAPPC11, AQR, SCFD1, FOSL1, SUPT16H, FDX2, SLU7, TAF6, PSMD14, ELP5, RPL14, ARGLU1, EIF2S3, EXOSC6, OGT, DYNLRB1, EIF4A1,
LETM1, EXOSC3, TUBGCP3, RPL13A, SNRNP35, SNRPD2, EIF4E, NKAP, COPS8, ARMC7, RBBP6, PPAN-P2RY11, DEFB114, AMY1B, RNF20, HAUS3, PSMC6, CSNK1A1, CFAP298, CDC123, RNMT, TUT1, GNL2, ELP2, ATP6V0B,
TIMM9, SNUPN, IFITM3, XRCC5, SMC4, YY1, FBXO5, TUBB4B, PDCD7, RPL12, DDX20, VIRMA, RPS5, POLR2D, SLC39A7, ELL, ARCN1, EP400, RUVBL1, SENP6, TSG101, SLC35B1, UTP20, UROD, SKP1,
ATP6V1H, ITGAV, EIF1AD, TMED10, MED14, RPL18, DDX47, MCM5, INTS7, TFRC, RSL1D1, PMPCA, SF3A2, ICE1, POLR2L, PSMD13, DBF4, RNGTT, PSMB7, COPA, PPP1R11, RABGGTB, FECH, RPL6, SNRNP27,
RCL1, RPA1, CDC27, WARS1, TXNL4A, CHMP2A, RPS9, CCNA2, RRM2, FASN, CCT2, CHAF1B, CSTF3, CIAO2B, PPP1CB, GPS1, H2BC4, TRPM7, BRF1, POLR3K, CENPN, KRTAP5-10, DHX9, EBNA1BP2, WBP11,
CWC22, SNF8, INCENP, ACTB, RINT1, POLR2I, MED22, ZBTB17, CTR9, TRAPPC2, PWP2, TARS1, ATP5F1A, RPLP0, NOB1, PPIL2, KPNB1, CDC42, RPLP1, GUK1, CLSPN, MBTPS1, SNAPC1, DHFR, RAD21,
LSM11, IPO11, SETD1A, GMPS, RPL4, SAP30BP, SMNDC1, TRNT1, NUP160, TIMM10, NVL, SPCS3, MEPCE, SAP18, WDR70, NOP14, NOC2L, DPAGT1, MED31, DDX24, KRTAP9-4, GINS3, NUDT21, HCFC1, WDR12,
RACK1, CRKL, THOC3, PSMD7, TUBGCP6, POLR1C, PAK1IP1, RPS13, MTOR, ING3, GRPEL1, RBBP8, SNAPC2, TPRKB, RPL27, ABCF1, MCRS1, UPF1, UFD1, DIMT1, ELP4, ZWINT, HAUS7, NOL10, CINP,
PPP1R12A, RPA2, PES1, MED4, CCT7, RFC4, NRBP1, PREB, POLE2, H2BC9, ATP6V1D, BCAS2, DDX3X, PARD6B, DDX56, HTATSF1, MTREX, SRPRA, RIOK1, GEMIN5, RRP12, PSMA5, ATP5MG, SON, EIF2S1,
CHCHD4, YAE1, SFSWAP, COPS4, CRNKL1, PCBP1, BCL2L1, GTF2A1, AATF, NOL7, POP5, RPL38, EXOC5, WDR36, DDX18, DHX33, GBF1, HYPK, PSMD1, NOL11, NSA2, SNRNP70, GRB2, PSMG3, MCM2,
SPOUT1, POLR3C, POLA2, UBA1, RPP21, ATR, STX18, RAD17, PCBP2, CDC73, EFR3A, TIMELESS, ANKLE2, DDX6, ERCC2, NELFA, GEMIN2, NOP56, ELP3, TUBA1C, PRP4K, AP2S1, INTS8, HAUS5, U2SURP,
SNAPC4, MZT1, NUP43, PABPN1, SNRPB, SRP72, SDAD1, 729574, CCNH, MCM4, BUD23, GTF3C1, RHEB, PPP1R7, THAP1, WEE1, UTP25, KRTAP9-2, TRRAP, MED27, PFDN6, RFC2, RPLP2, PFDN2, TNPO3,
RSU1, EIF3CL, ELP1, PKN2, HSCB, ATP6AP1, DCTN6, TRAPPC13, JUN, KANSL2, RPS14, SSRP1, DCTN5, KRTAP5-6, SIN3A, NCAPH, DR1, POLE, RFC3, GATB, TEAD1, SNAPC3, UBA6, ZBTB35, MRPL34,
CDK12, MPHOSPH10, PGGT1B, SRSF11, RNF113A, WDR55, RPF1, RPS24, ATP5PO, THOC7, DENR, NOTCH2NLA, TP53RK, ALG11, NUP107, MCM3, RHOA, SSU72, CLNS1A, ILF3, FCF1, INTS12, FNTA, KRR1, CRCP,
MAX, ALYREF, COPE, ATP5F1D, DDX49, TIMM44, SLC25A3, MIS18BP1, CENPE, AHCTF1, RAPGEF1, PISD, RPS2, ISY1, UTP23, NOP10, RPL35, H2AC16, EIF6, PGAM1, NUP153, RFT1, SMG1, ANAPC4, BUB1,
RPS10, METTL16, TIMM23, SF3A1, PCF11, ZNF830, CTAGE9, BUD31, SYF2, ACACA, ASH2L, CCNL1, AAMP, LCE1F, CTNNBL1, E4F1, RMP64, NUBP2, NELFCD, PAK2, H2AB1, SDHD, GTF2E1, TAF1, DHX8,
KRTAP9-6, EXOC1, EIF3C, POMP, BTAF1, CENPT, EXOSC2, MBD2, GET3, SYMPK, RASA4, NAA15, SDHB, KCMF1, CDK2, GEMIN6, POLD3, TTI2, ANKHD1, NOL9, USPL1, UTP15, EIF5, CDC6, PSMA4,
CAD, ATP6AP2, NAA10, NMD3, HIRA, TOPBP1, NDUFB7, UBB, RPTOR, CEBPZ, GTF3A, DDX41, NGDN, HNF1B, RHOQ, WDR18, POLR1B, POM121C, IPO9, DNAJC17, BUD13, RBM8A, DHX38, RPL37, COG1,
RSPH10B2, TMA16, PTPN11, NOL6, RBMXL1, TPT1, TOMM22, EIF2S2, AFG2A, ATP1A1, TRAPPC5, ADSL, CCT5, RRP1, ANAPC2, NLE1, YARS2, EXOSC7, UTP11, SYS1, EAPP, TBCB, TRMT5, AIRIM, RBM17,
NFYC, MYBBP1A, OIP5, RAF1, UBE2D3, SEM1, GPN3, USP36, NDUFAB1, NHP2, WDR25, NUDC, ALG14, TMEM242, LIMS4, HAUS6, CDC26, CTU1, RPP38, LCE1A, SEC63, SLBP, TIMM13, SRPRB, E2F1,
TUBGCP2, SAMM50, WDR5, VCY, BANP, NUP214, SART1, AGAP6, GARS1, SACK1D, KTI12, DDX51, YTHDC1, GFPT1, H2AC15, WDR3, SGO1, PLGLB2, TTK, DCTN2, RNF114, ASCC3, POLR1A, ALG10B, POLR3E,
RAE1, THOC1, C12orf75, DNAJA3, BUB1B, FBL, AFG2B, PRAMEF22, TBL1XR1, TRIM49D1, LTV1, MRPS21, UBE2N, PAXBP1, NDC80, TRIP13, PDRG1, ARPC2, TOMM40, NELFE, IK, SNRPC, GTF3C2, RPAP3, LAGE3,
SUGP1, RRP15, PRAMEF6, NDUFC2-KCTD14, UTP4, SUPV3L1, TAF2, CPSF6, DDX59, H2AC17, RNPC3, LIMS1, ESS2, EXOSC8, PRAMEF5, POTEM, MRPL44, H2AC20, SLC7A6OS, NUCLEOLIN, ACTR3, NACA, SMC2, GTF2H1, HSPD1,
ATP5F1B, MT1E, ATXN10, MMS22L, CLASRP, ZNF335, MASTL, DLST, ABT1, MED17, OPA1, CDC40, KANSL3, NOC4L, KRTAP5-11, GABPA, DYNLL1, MARS2, PDS5A, NFYA, SPRTN, DDX28, NUP50, RBM39, PFN1,
CRCT1, RPAIN, SMC3, ORC1, NDUFS2, RPL35A, EXOSC5, F8A3, NOL12, POLR3F, H2BC11, DDX23, EXOC2, RABGGTA, IDI1, RAMAC, PKM, USP37, H2AC18, CIAO1, NDUFB3, ELOC, UBE2C, RRP7A, FSAF1,
MVK, NELFB, CHMP7, FCGR1A, RBMX2, SEC31A, ANAPC5, INO80, POLR2M, TBCC, PRPF3, SKA1, RBM19, WDHD1, PPAT, ACO2, PCYT1A, ACTG1, CHMP6, UBA2, NUP98, LCE2C, IMP4, CUL3, CPSF1,
CACTIN, CTU2, NFYB, CD46, PNMA6A, TAF7, SRRM1, LIN52, SKIC8, RARS1, ODF1, PFDN5, RPE, TAF1C, CYB5R4, PPP2R2A, CCT4, GTF2H2C, ANKRD11, CENPL, PWP1, SUDS3, RAD9A, TMEM258, ZC3H8,
ZNF492, TAF10, YKT6, TIPARP, PTBP1, ZNG1C, GAK, LTO1, RTF1, EEF1B2, NHLRC2, ZNG1A, MRPL39, SMARCE1, COXFA4, MRPL17, SSB, NDUFC2, TIMM29, CNOT7, MED18, H3-4, MARK2, RILP, MRPL57,
TXNL4B, GNB2, HUWE1, TXN, DCTN3, TELO2, ARF6, MRPL9, HAUS8, MED26, SRP9, OSBP, H2AC6, HNRNPC, BET1, ALG13, ANKHD1-EIF4EBP3, IGF1R, MRPL27, EIF3M, KNL1, MRPL43, MCM10, LSM6, RUMY4,
XCL1, PPP1R15B, RPN1, HARS1, POLD2, IDH3A, LCE2D, STRAP, KIF14, MRPL10, VRK1, PRAC1, PABPC1, PRR13, KRT86, TRIR, ACTR6, RABL2A, NDUFS1, GEMIN7, MRPL38, SAE1, KAT5, HEXIM1, CERS2,
STIL, RNF40, NDUFB9, MOB4, H3C15, RNASEK, ARHGEF7, CNOT9, GTF2F1, ZNF587, SRSF10, IARS2, CHERP, MED12, CDCA8, NUDT4, SNRNP48, POLR3D, GTF3C4, EIF5AL1, CTNNB1, URI1, NUFIP1, CCDC144NL, HSPA5,
BCCIP, INTS3, POP4, PELO, HNRNPM, MRTO4, SRCAP, MRPL23, FAM32A, LCE2B, LEMD2, GTF2H2, LIMS3, AARS2, ZNF479, MRGBP, MMS19, BRD4, ATP6V1F, DHFR2, METTL14, KRTAP4-8, EWSR1, NOM1, SPDYE1,
MRPL19, DNTTIP2, MICOS10, TAX1BP3, ALDOC, RAB10, RBM42, ETNK1, FBXW11, WNK1, PRPF6, NUP62, MAP2K7, RLIM, WDR7, POP7, CKS2, CLTC, UQCRH, ZFP36L2, TSR1, UBE2L3, BMS1, GGTLC2, GTF3C3,
GTF2F2, KMT2E, DPH3, MRPL37, MAP3K1, KRTAP5-3, UQCRQ, EXOC7, RNF168, RAB6A, NXF2, NAPG, KDM8, PTMS, INHBE, SRP14, NSMCE3, LGALS9, ZNF407, CCDC59, NUMA1, YEATS4, ANAPC11, SGF29, BACC1,
SUGT1, TOR1AIP2, NAA20, REV3L, DEFB129, ISCA2, CYCS, GEMIN8, ZNF404, BCAR1, PABIR1, TFB2M, TBC1D10C, DDX46, NCKAP1, H2BC18, POTEJ, ZC3H13, FCGR1BP, FIP1L1, ATAD5, TLK2, EAF1, H2AC25, MRPL53,
COX6B1, UBE2V1, VPS37A, RFC1, ATP5PD, FNTB, TARS2, PNISR, GEN1, EXOC8, CHMP3, ORC3, EIF5A, H2AJ, GFM1, SMC1A, RBM15, TRMT10C, INTS1, PIK3C3, THAP12, SCAP, LSM10, WNT6, NUP205,
PRKCI, SRSF6, COX11, PFDN1, RPP14, PPP1R8, ZBTB20, MYL12A, NDUFS7, MRPL4, ORC5, TCERG1, THG1L, BCLAF1, ZNF501, CIAPIN1, PSMC5, NOPCHAP1, ID2, EIF5B, DIS3, ATP5PB, SMG5, MED10, MCPH1,
HMGA1, CTAG1B, CHD4, PRB1, GAR1, SEC61B, PPP4R2, NUP93, ANLN, DMRTC1, MRPL24, USP8, MRPL46, CELSR2, VPS18, RNPS1, EGR2, SLC25A38, COQ2, UBAP1, ZMAT5, RPAP2, TGS1, KRTAP10-9, TIMM22,
VDAC1, NARS2, CHCHD3, SASS6, HSPA9, YPEL5, MRPL47, PALS1, AMD1, MCMBP, NDUFS8, URM1, CXCL2, TUFM, DLAT, CFAP20, ZNF236, BPTF, HUS1, FH, CTDSPL, ACTR8, MRPL41, PRAMEF1, PNPT1,
TIPIN, DCUN1D1, NOLC1, TAF8, H2BC5, PPIE, DPY30, METTL3, NDUFA8, EIF4ENIF1, ATP5MGL, UQCR10, AKR1B15, MRPS14, HAUS2, TRIM49, PSG5, MIS18A, SLC39A10, CRIPTO, DNAAF10, H2BC8, MRPL55, ARID2, NSUN4,
RPL10, PTPA, PDSS1, RAD1, LGALS9C, CABIN1, PDS5B, CCNYL1, FKBP1A, WAPL, NDUFB1, EXOSC1, USP10, VCX2, UTP14A, SMG7, EIF4G1, USP1, LIN9, SBNO1, NAA25, CCAR1, SNRNP40, NXT1, ST3GAL1,
PDCD2, TIGD4, MRPS18A, MPDU1, EEF1AKMT2, DNAJC11, COQ4, NDUFB4, PAICS, UTP3, TEDC1, H2BC6, TUBE1, BRPF1, KRTAP4-11, SYNCRIP, MPI, NUDCD3, XRN2, CSDE1, CHORDC1, TBCE, ZBTB7A, MED9, ALG10,
HNRNPA2B1, KANSL1, NACC1, FAF2, PCDHA8, TLN1, NDUFA11, PITRM1, KRTAP21-1, MRPS2, TAF1B, ACTR3C, FAM120A2P, POLA1, DHX36, KRTAP4-6, LSG1, SRC, TMEM183A, BRD1, NOP2, NCOA4, BLTP1, OXA1L, TAFAZZIN,
RAB1A, KAT2A, WDR46, SNAPC5, ERGIC2, RPP30, RPP40, XPO1, SRFBP1, MRPS12, KRT83, CCZ1B, GYPE, KCNJ9, ZNF730, ADSS2, NUP54, METAP2, ILF2, MATR3, SMARCB1, VPS13D, MAD2L2, SSX4, INS,
TOMM70, PDCL, MRPS16, UBE2S, CMC2, HRK, ERI1, PCDH11Y, PA2G4, TAP1, FBLIM1, TFAM, MSTO1, HMGCLL1, ZFR, ZRSR2, KRTAP5-1, RPL24, DROSHA, ANXA8L1, JUND, H2BC13, COG3, WAC, TBL3,
SCGB1C1, DUXA, FAM25A, POU5F1, ADCK2, SSX5, MESD, NUDT11, FUBP1, EIF1AY, NDOR1, ZNF382, ORC4, DDX27, TP53BP2, MAGED4, GZMA, GNL3L, CYP2C9, TEFM, DRD5, LCE5A, GTF2IRD2, MYO15A, NDE1,
FAM91A1, UPK3BL1, NASP, DPM3, VPS53, POTEI, SLC9B1, INO80B, MRPS28, CEP85, PTK2, MAEA, ATP5F1C, RMP24, UVRAG, TCF7L2, ZNF44, LIN7C, EIF4B, ELK1, ANKMY2, THAP5, PRPF18, CEP162, NDUFS5,
KIF20A, RPRD1B
